Organism: Homo sapiens
Source: Enrichr library LINCS L1000 Chem Pert
Set type: genes differentially expressed after treatment with a drug or compound
Resource: https://clue.io/

Up-regulated or higher (127):
ABI2, ABL1, ALDH9A1, ALG12, AMACR, ANK2, ANKMY1, APOE, ARHGAP28, ARHGAP33, ATXN2L, BATF, BAX, BHLHE40, BLCAP, CA12, CA4, CACNA1D, CACNA1G, CACYBP, CALD1, CAMSAP2, CASC3, CASP6, CBFA2T2,
CCDC144A, CCNA2, CCR9, CD33, CDK2, CDK4, CDS2, CEP164, CEP76, CFAP45, CHMP2B, CHRDL1, CHRND, CIZ1, CLASP2, CLCN7, CLPX, CLTA, COL1A1, CPD, CPM, CR2, CRADD, CREB1, CRISP1,
CRISP3, CRK, CROCCP3, CTF1, CXCL11, DCAF6, DCPH1, DLGAP1, DLGAP4, DNAJC9, DSG2, DSTNP2, DTL, EDA, ELP4, EP300, EP400, EXD3, FAM182B, FBXO11, FERMT2, FN1, FRS2, FUS, FZD9,
GABPB1, GAS7, GHR, GMNN, GNA11, GNB5, GNG5, GPR12, GTF2E2, GUCY1B1, GUCY1B2, GYS1, HBB, HDAC6, HEG1, HSPH1, HUS1, IGHM, INVS, IPPK, KDM4B, KLHL27, MAGOHB, MAPRE3, MARS1,
MISP, MRPS12, MSH6, NAXD, NOTCH1, NR4A3, NSUN5, NTRK2, PDE3B, PLA2G2E, PLS1, PMAIP1, PPFIBP1, PTK2B, PTPRF, RHOV, RPL39L, RUVBL1, SCCPDH, SNCA, STK10, TANC2, TASL, TRAP1, TRIM13,
UTP25, ZC3H13

Down-regulated or lower (89):
- ACSBG1 (acyl-CoA synthetase bubblegum family member 1)
- ACTL8 (actin like 8)
- ADAM3A (ADAM metallopeptidase domain 3A (pseudogene))
- ADCK2 (aarF domain containing kinase 2)
- ADCY2 (adenylate cyclase 2)
- AFF3 (ALF transcription elongation factor 3)
- AGFG2 (ArfGAP with FG repeats 2)
- AKT1 (AKT serine/threonine kinase 1)
- ANXA10 (annexin A10)
- ANXA11 (annexin A11)
- AP3D1 (adaptor related protein complex 3 subunit delta 1)
- ARHGEF2 (Rho/Rac guanine nucleotide exchange factor 2)
- ARID5B (AT-rich interaction domain 5B)
- ASIC2 (acid sensing ion channel subunit 2)
- ATP2A3 (ATPase sarcoplasmic/endoplasmic reticulum Ca2+ transporting 3)
- ATP5MJ (ATP synthase membrane subunit j)
- BCLAF1 (BCL2 associated transcription factor 1)
- BGN (biglycan)
- BTD (biotinidase)
- BTN2A2 (butyrophilin subfamily 2 member A2)
- BUB1 (BUB1 mitotic checkpoint serine/threonine kinase)
- C11orf71 (chromosome 11 open reading frame 71)
- CALM1 (calmodulin 1)
- CATSPERG (catsper channel auxiliary subunit gamma)
- CCDC25 (coiled-coil domain containing 25)
- CCDC59 (coiled-coil domain containing 59)
- CCL5 (C-C motif chemokine ligand 5)
- CDKN2D (cyclin dependent kinase inhibitor 2D)
- CEACAM21 (CEA cell adhesion molecule 21)
- CFLAR (CASP8 and FADD like apoptosis regulator)
- CHD7 (chromodomain helicase DNA binding protein 7)
- CHL1 (cell adhesion molecule L1 like)
- CHRNA4 (cholinergic receptor nicotinic alpha 4 subunit)
- CHST3 (carbohydrate sulfotransferase 3)
- CLSTN1 (calsyntenin 1)
- CNIH1 (cornichon family member 1)
- COPZ2 (coat protein complex I subunit zeta 2)
- CPNE3 (copine 3)
- CPS1-IT1 (CPS1 intronic transcript 1)
- CTBS (chitobiase)
- CXXC1 (CXXC finger protein 1)
- CYP1A1 (cytochrome P450 family 1 subfamily A member 1)
- DDX49 (DEAD-box helicase 49)
- DDX6 (DEAD-box helicase 6)
- DHRS2 (dehydrogenase/reductase 2)
- DKC1 (dyskerin pseudouridine synthase 1)
- DNAH17 (dynein axonemal heavy chain 17)
- DRAM1 (DNA damage regulated autophagy modulator 1)
- DSCR4 (Down syndrome critical region 4)
- EHMT1 (euchromatic histone lysine methyltransferase 1)
- EIF2S2 (eukaryotic translation initiation factor 2 subunit beta)
- EIF3M (eukaryotic translation initiation factor 3 subunit M)
- EPB41L2 (erythrocyte membrane protein band 4.1 like 2)
- EXT2 (exostosin glycosyltransferase 2)
- FLOT1 (flotillin 1)
- FNDC4 (fibronectin type III domain containing 4)
- FOXO1 (forkhead box O1)
- GPR63 (G protein-coupled receptor 63)
- GRM5 (glutamate metabotropic receptor 5)
- GRTP1 (growth hormone regulated TBC protein 1)
- HFE (homeostatic iron regulator)
- HGF (hepatocyte growth factor)
- HLA-B (major histocompatibility complex, class I, B)
- ISL1 (ISL LIM homeobox 1)
- LHCGR (luteinizing hormone/choriogonadotropin receptor)
- LRRC15 (leucine rich repeat containing 15)
- ME2 (malic enzyme 2)
- NFATC4 (nuclear factor of activated T cells 4)
- NOLC1 (nucleolar and coiled-body phosphoprotein 1)
- PPAT (phosphoribosyl pyrophosphate amidotransferase)
- PRB1 (proline rich protein BstNI subfamily 1)
- PRCP (prolylcarboxypeptidase)
- PTPN1 (protein tyrosine phosphatase non-receptor type 1)
- PTPRC (protein tyrosine phosphatase receptor type C)
- RETREG2 (reticulophagy regulator family member 2)
- REX1BD (required for excision 1-B domain containing)
- RGS2 (regulator of G protein signaling 2)
- SLC35F2 (solute carrier family 35 member F2)
- SLC5A6 (solute carrier family 5 member 6)
- SNHG20 (small nucleolar RNA host gene 20)
- SPDL1 (spindle apparatus coiled-coil protein 1)
- SSBP2 (single stranded DNA binding protein 2)
- STAMBP (STAM binding protein)
- TAFAZZIN (tafazzin, phospholipid-lysophospholipid transacylase)
- TMEM132A (transmembrane protein 132A)
- TSKU (tsukushi, small leucine rich proteoglycan)
- URI1 (URI1 prefoldin like chaperone)
- XBP1 (X-box binding protein 1)
- YJU2 (YJU2 splicing factor homolog)

Gene list: CPC006 HA1E 24H-dl-pdmp-64.0
